Organism: Homo sapiens
Source: Harmonizome dataset LINCS L1000 CMAP Signatures of Differentially Expressed Genes for Small Molecules
Set type: small molecule perturbation
Association: gene-small molecule associations by differential expression of gene following small molecule perturbation
Measurement: gene expression by L1000 assay

Increased expression (91):
1060P11.3 ADAM10 AKR1B10 AKR1C1 AKR1C2 ALDH3A2 ALDH3B1 AMACR ANXA4 BEX3 BLVRB C3 CA12 CAPN1 CD46 CEBPD CFB CLU CRYZ CTSA CYP4B1 DHCR24 EFNA1 EPHX1 FDFT1
FGA FGB FGG FOLR1 FOXO4 FXYD3 GABARAPL1 GNPDA1 GPC3 GPX3 GRN HMGCS1 HMOX1 IFI27 KRT5 KYNU LCN2 LEPROT LGALS3 MAGED2 MEIS1 MPPED2 MSMO1 MTSS1 MUC1
MVP MXRA5 MYL9 NEAT1 NEU1 OLR1 PEG3 PLD3 PSMB8 QPRT RBM47 RPS4Y1 S100A14 SAT1 SCNN1A SELENOP SERPINA1 SGK1 SLC2A3 SPATA20 SPOCK2 SQLE STAT3 SULT1A1 TACSTD2
TGFBR3 TM7SF2 TPP1 TRIM29 TSC22D1 TTC39A TUG1 UBXN4 UGDH VAT1 VTCN1 WDR45 XBP1 YBX3 ZKSCAN1 ZNF91

Decreased expression (104):
- ALDH1A3 (aldehyde dehydrogenase 1 family member A3)
- ANP32E (acidic nuclear phosphoprotein 32 family member E)
- ARL4C (ARF like GTPase 4C)
- ASF1B (anti-silencing function 1B histone chaperone)
- ATAD2 (ATPase family AAA domain containing 2)
- AURKB (aurora kinase B)
- BIRC5 (baculoviral IAP repeat containing 5)
- BUB1 (BUB1 mitotic checkpoint serine/threonine kinase)
- BUB1B (BUB1 mitotic checkpoint serine/threonine kinase B)
- CACYBP (calcyclin binding protein)
- CCNA2 (cyclin A2)
- CCND1 (cyclin D1)
- CCNE2 (cyclin E2)
- CCNF (cyclin F)
- CCP110 (centriolar coiled-coil protein 110)
- CDC25A (cell division cycle 25A)
- CDC6 (cell division cycle 6)
- CDCA3 (cell division cycle associated 3)
- CDCA8 (cell division cycle associated 8)
- CDK1 (cyclin dependent kinase 1)
- CENPA (centromere protein A)
- CENPE (centromere protein E)
- CENPU (centromere protein U)
- CEP55 (centrosomal protein 55)
- DPYD (dihydropyrimidine dehydrogenase)
- DPYSL2 (dihydropyrimidinase like 2)
- DTL (denticleless E3 ubiquitin protein ligase adapter)
- DUSP6 (dual specificity phosphatase 6)
- EFEMP1 (EGF-like fibulin extracellular matrix protein 1)
- ESPL1 (extra spindle pole bodies like 1, separase)
- EXO1 (exonuclease 1)
- EZH2 (enhancer of zeste 2 polycomb repressive complex 2 subunit)
- FANCI (FA complementation group I)
- FEN1 (flap structure-specific endonuclease 1)
- FHL1 (four and a half LIM domains 1)
- FOSL1 (FOS like 1, AP-1 transcription factor subunit)
- GAL (galanin and GMAP prepropeptide)
- GBP1 (guanylate binding protein 1)
- GINS1 (GINS complex subunit 1)
- GINS2 (GINS complex subunit 2)
- GPER1 (G protein-coupled estrogen receptor 1)
- GPRC5A (G protein-coupled receptor class C group 5 member A)
- GTSE1 (G2 and S-phase expressed 1)
- HJURP (Holliday junction recognition protein)
- HMGB2 (high mobility group box 2)
- IGFBP3 (insulin like growth factor binding protein 3)
- JUN (Jun proto-oncogene, AP-1 transcription factor subunit)
- KIF11 (kinesin family member 11)
- KIF14 (kinesin family member 14)
- KIF18B (kinesin family member 18B)
- KIF20A (kinesin family member 20A)
- KIF4A (kinesin family member 4A)
- LIG1 (DNA ligase 1)
- LMNB1 (lamin B1)
- MAD2L1 (mitotic arrest deficient 2 like 1)
- MCM10 (minichromosome maintenance 10 replication initiation factor)
- MCM3 (minichromosome maintenance complex component 3)
- MCUB (mitochondrial calcium uniporter dominant negative subunit beta)
- MELK (maternal embryonic leucine zipper kinase)
- MKI67 (marker of proliferation Ki-67)
- MTHFD1 (methylenetetrahydrofolate dehydrogenase, cyclohydrolase and formyltetrahydrofolate synthetase 1)
- MYBL1 (MYB proto-oncogene like 1)
- MYBL2 (MYB proto-oncogene like 2)
- NCAPG (non-SMC condensin I complex subunit G)
- NCAPG2 (non-SMC condensin II complex subunit G2)
- NDC80 (NDC80 kinetochore complex component)
- NETO2 (neuropilin and tolloid like 2)
- NIBAN1 (niban apoptosis regulator 1)
- NR2F1 (nuclear receptor subfamily 2 group F member 1)
- NUSAP1 (nucleolar and spindle associated protein 1)
- OIP5 (Opa interacting protein 5)
- PAQR4 (progestin and adipoQ receptor family member 4)
- PBK (PDZ binding kinase)
- PDE4B (phosphodiesterase 4B)
- PHLDA2 (pleckstrin homology like domain family A member 2)
- PLAC8 (placenta associated 8)
- PLK1 (polo like kinase 1)
- PMP22 (peripheral myelin protein 22)
- POLE2 (DNA polymerase epsilon 2, accessory subunit)
- PRC1 (protein regulator of cytokinesis 1)
- PSMC3IP (PSMC3 interacting protein)
- RAD51 (RAD51 recombinase)
- RFC2 (replication factor C subunit 2)
- RFC5 (replication factor C subunit 5)
- RRM2 (ribonucleotide reductase regulatory subunit M2)
- SAP30 (Sin3A associated protein 30)
- SERTAD2 (SERTA domain containing 2)
- SPC25 (SPC25 component of NDC80 kinetochore complex)
- SRGN (serglycin)
- SYNM (synemin)
- TACC3 (transforming acidic coiled-coil containing protein 3)
- TIAM1 (TIAM Rac1 associated GEF 1)
- TK1 (thymidine kinase 1)
- TMPO (thymopoietin)
- TNC (tenascin C)
- TOP2A (DNA topoisomerase II alpha)
- TPX2 (TPX2 microtubule nucleation factor)
- TRIP13 (thyroid hormone receptor interactor 13)
- TUBA4A (tubulin alpha 4a)
- TYMS (thymidylate synthetase)
- USP1 (ubiquitin specific peptidase 1)
- WEE1 (WEE1 G2 checkpoint kinase)
- YKT6 (YKT6 vesicular SNARE protein)
- ZWINT (ZW10 interacting kinetochore protein)

Set: BRD-U61997977_WZ-4-145_HCC515_24_h_3.33_um
